Gene list: CPC006 NCIH2073 6H-hdac6 inhibitor isox-10.0
Species: Homo sapiens
Database: Enrichr library LINCS L1000 Chem Pert
Set type: genes differentially expressed after treatment with a drug or compound
Resource: https://clue.io/

Up-regulated or higher (112):
GOLGA1, PIK3R3, TCF20, ZNF821, SLC14A2, PLS1, MELK, DDX42, GNAI2, AIRIM, BMP10, GHR, CD164, CLEC16A, ZNF91, ELK1, NPY, DST, DHRS12, ELP4, BNIP3, DNASE1L3, AKAP13, CRH, TOR1AIP1,
IMPG1, ARL6IP4, DECR2, GINS3, DNAH3, ITGA8, ATP6V0A1, COL18A1, ACOX1, RETREG2, ZNF83, MAP3K4, NSG2, DNTTIP2, APBB2, DMWD, APOOL, DAG1, ARIH1, ARHGAP28, BAIAP2, GNB5, ARHGAP35, PRY, PAGR1,
CDC14B, MRPL40, CDKN2A, CCNA2, GNAQ, POGLUT2, WASHC3, CEP72, BEST2, RAB27A, ALG8, GRTP1, HMOX2, CHRDL1, STX1A, CA12, H2AX, AQP4, APOE, APBA1, FXR1, AAK1, EPOR, HTR5A, ORC1,
CA5BP1, TAF7L, CCNA1, KIAA0753, FRS2, ATXN2L, CCKBR, KDM6A, BAX, DNAJB1, RELB, ALMS1, CSF2, P4HTM, DR1, KCNK1, CAMK2B, ALAS1, LEPR, ARFIP2, CENPN, ITSN1, COL1A1, ACKR4, CCDC144A,
VCAM1, CYP3A43, ZSCAN18, KIAA0319L, CYP51A1, C1orf35, CAPN6, ERG, MCOLN1, ZSCAN5A, ZNF862, CALCRL

Down-regulated or lower (116):
EHMT1 BBIP1 ACVR1 BNC2 TMEM258 ITGB6 CISD1 ATP6V1C1 DNMT1 LPGAT1 NALF2 MPP3 HUS1 SMC1A APOBEC3G EAF2 PCM1 NUSAP1 CRIPT SFRP1 B3GALT1 GABRR2 APC2 ANK2 ATRAID
SLF2 GHITM ARIH2 CCNP METRN LYRM1 CALY PRKAR1B CCDC88A SOX11 ADAMTS9 UBE3C NPAS2 DNAH17 BCR ARHGAP32 COMT TEX41 JPT2 C11ORF48 FAM163A ATP2B3 ARHGAP25 PREPL CBS
GYS1 IFNGR1 PIK3C2B DYRK1B SKIC2 TMEM267 GNPDA1 HRH3 KCNK15 KIF2C CRB1 DOCK6 EPHB1 JMJD6 DGCR6L NIPSNAP1 CASP3 DMAC2L ELAVL1 RAC2 CCDC81 AMD1 ADGRE5 RFX5 NOSIP
ELF4 SH3BP5 RAB3GAP1 NPC1 CDC16 TMCO1 KBTBD2 AASDHPPT PKLR ZNF232 AIMP2 AUP1 BHLHE40 ARID5B FDFT1 DCAF6 DAXX MTCL1 TMEM109 CUL4B CRYBB1 PLEKHH3 GSK3A XBP1 USP14
ARL3 CD7 DMP1 CNOT6 HUNK ALX3 TAF6 ABCG1 HAX1 CCL5 GJD2 FBXO28 DRAM1 GMNN DNAJC4 ELF5
